Organism: Homo sapiens
Source: Enrichr library LINCS L1000 Chem Pert
Set type: genes differentially expressed after treatment with a drug or compound
Resource: https://clue.io/

Up-regulated or higher (14):
AMDHD2, APOE, ASGR1, CDC45, GYG2, KCND3, KIF5C, LHCGR, LMX1B, LONP2, PPID, PRPF18, PTPN13, TUBB6

Down-regulated or lower (9):
- HLA-DMA (major histocompatibility complex, class II, DM alpha)
- ATXN10 (ataxin 10)
- DERA (deoxyribose-phosphate aldolase)
- NFKBIE (NFKB inhibitor epsilon)
- ARID1A (AT-rich interaction domain 1A)
- SLC38A6 (solute carrier family 38 member 6)
- PUM2 (pumilio RNA binding family member 2)
- LINC01565 (long independently transcribed non-coding RNA 1565)
- NUSAP1 (nucleolar and spindle associated protein 1)

Gene set: CPC009 PC3 6H-BRD-K19724398-10.0
